Maackiain
Homo sapiens, Enrichr library LINCS L1000 Chem Pert Consensus Sigs

Set type: genes differentially expressed after treatment with a drug or compound
Resource: https://maayanlab.cloud/sigcom-lincs/#/Download

Up-regulated or higher (248):
ZNF185, MAP3K5, PTX3, DNAJA3, MEST, IGFBP4, NUDT11, NRGN, CNOT4, NFIC, GABRP, ADIPOQ, TFPI2, SERPINB2, KLK7, MAMLD1, EIF2AK1, ELF5, CAV1, PDE2A, CLDN4, UBE2E3, AZGP1, CNN3, LEPR,
GNE, TLR4, PPP3CB, RARRES1, S100A8, APOBEC3A, KLK5, GSAP, TNFRSF21, TACSTD2, USP3, RERE, NPAS2, CEP57, GABRE, MICAL2, PROM1, TIMM9, CSTA, FGR, CDK14, VNN1, NPLOC4, PCK1, SEC24D,
PACSIN3, CAPN2, TCN1, FOXG1, PLAAT4, GABBR1, F5, AMMECR1, CHRDL1, ZNF318, NOTCH2, CNDP2, MEIS2, PSTPIP2, SIDT2, LTF, TTF2, FJX1, SYPL1, NEK2, TSC22D1, GALNT14, JMJD6, GNG12, PDGFC,
B4GALT5, ARHGAP29, ADM, CTDNEP1, ARMCX2, DHRS1, ACO1, MAST3, CXCL12, KRT17, TNFSF10, HS2ST1, KRT14, CD58, MCFD2, CALML5, KRT7, RGS4, S100A12, ADCY9, DPYD, LDOC1, MLLT11, TMED5, ATP6V1D,
LMO2, MNDA, PACSIN2, CDC42EP3, SLC6A14, KIF20A, FCN1, PHLPP2, SERPINB3, DMXL2, FANCG, MCOLN1, DYNLT1, RXRA, FBXL5, WT1, CD40, DLGAP5, KLHL9, CYP1B1, CAV2, ATP11B, ME2, GGA1, KCNN4,
DENND4B, VPS28, VCAM1, OPN3, TRIB2, CRABP2, MAVS, GPR88, ADGRL2, KMO, C5AR1, ORC1, MRTFB, PIK3CB, PDZK1IP1, KCTD12, SERPINE2, NMT2, ACTN1, CFB, PICALM, SERPINA3, VTCN1, SLC1A1, PLCB1,
CRISP3, OXTR, ANPEP, MYOF, NR2F2, AIFM1, MAD2L1, TARBP1, MYBL1, RASGRP1, SMARCA2, PRSS21, DCTN3, EFEMP1, ACSL1, MGAT2, PPL, PFKM, TM4SF4, RRAS2, TBC1D9, FUCA1, ALOX5, DEPDC1, IKZF1,
FBXO3, NBL1, AHNAK, S100A9, SLC12A8, EFNB2, APOBEC3G, BCL11A, RBM15B, PXN, KRT5, EML3, PISD, OGFOD3, IFRD2, NXN, RAD23B, GC, SFRP1, POLE2, ADO, RACGAP1, CDC25B, HP, SECTM1,
PAX5, DEFB1, SLC11A2, PPP1R1A, ZMYM3, RBP4, C3, PIEZO1, SLPI, CLIC4, ITGB1BP1, PTGER3, SUB1, KRT15, SLC1A3, CD59, CD36, SHB, ZNF395, PPBP, MSRA, MUC16, SLC25A14, CA12, CCR1,
ENC1, TMEM123, PLIN1, CHST15, AQP9, KANK1, NUP205, SOX11, AMIGO2, CHERP, CHIT1, BBOX1, GAS1, PXDN, VLDLR, NPY, ITGAM, ACP2, CD14, LPL, SLC3A1, CXCL1, NPY1R

Down-regulated or lower (248):
A2M, ACKR3, ACOT7, ACTA2, ADGRG2, ADGRG6, AEBP1, AHNAK2, AKIRIN1, ALCAM, ALPK1, ANGPTL2, ANK2, ANXA5, ANXA6, AOPEP, APOD, APOLD1, AREG, ASCL1, ASPA, ASPN, ATF3, ATP1A2, ATP8B1,
AXL, BARD1, BAX, BCAS1, BGN, BIK, BMP2, BPHL, BTG1, CACNA2D2, CADM1, CALCA, CCN2, CD9, CD93, CD99, CDH17, CDH19, CEACAM5, CFH, CLEC2B, CLNS1A, COL10A1, COL14A1, COL9A3,
CORO1A, COXFA4L2, CPA3, CPT1A, CRABP1, CREB1, CRIP1, CRISPLD2, CTNNB1, CTSK, CYBA, CYP4B1, DACH1, DEFA6, DIP2A, DKK3, DLC1, DPY19L1, DPYSL2, DSTN, EIF1AY, EIF2S3, EIF5A, EMP2, ENOPH1,
ESRP1, ETS1, ETS2, F2RL1, FA2H, FABP1, FABP5, FABP7, FAM107A, FAR2, FBLN5, FBN2, FBXW12, FCGBP, FGFR1, FGG, FKBP9, FN1, FZD10, GOLGA8H, GPM6B, GPNMB, GPX2, GSN, GTF2H3,
HAUS2, HCLS1, HELLS, HEPH, HMBOX1, HOPX, HPGD, HSPB8, ICAM1, IFI27, IFI6, IFITM1, IL1B, IL7R, IRF7, IRX5, ISG15, ISG20, ITM2C, KIF3A, KLF6, KLHL24, KRT20, LAMA2, LAMP3,
LEFTY1, LGALS3BP, LMO3, LPAR1, LRP4, LSM5, MAB21L2, MATN2, MCAM, MID1, MME, MMP12, MMP3, MOXD1, MTUS1, MUC2, NDRG1, NEBL, NEDD9, NKX2-1, NPIPB3, NR4A1, NREP, OLFM4, OPHN1,
P2RY14, PCDH9, PCP4, PDGFA, PDGFRL, PEBP1, PIR, PLA2G2A, PLAC8, PLEKHB1, PLLP, PLN, PLP1, PLPP1, PLS3, PMP2, PMP22, POLR2I, PPP3CA, PQBP1, PRR11, PSAP, PTPRCAP, PUF60, PVALB,
RAB11FIP1, RBM34, REG1A, REL, RGCC, RGS1, RGS5, RHOB, RNASET2, RND1, RNF128, ROBO1, RPS4Y1, RRP12, RRS1, RUBCNL, S100B, SCD, SEC61G, SELE, SEMA6A, SERINC5, SFRP4, SIK1, SLC12A2,
SLC26A3, SLC44A1, SLC7A11, SMAD3, SNRPF, SNX7, SORL1, SPARC, SPINK1, SPINK4, SPINK5, SYBU, TAGLN2, TAOK1, TBCA, TBCB, TBX3, TCF7, TCIM, TFF3, THBS4, TMEM47, TMEM50B, TNS3, TOX3,
TPPP3, TPSAB1, TPSB2, TSPAN8, TTC39A, TUBB2A, TUBB2B, TUBB3, TUBB4B, TXN, TYRP1, UPP1, VAMP1, WFDC1, ZBTB10, ZBTB20, ZC2HC1A, ZIC1, ZNF160, ZNF586, ZNF611, ZNF652, ZNF721
